LJP005 A375 24H-YM-201636-10
Homo sapiens, Enrichr library LINCS L1000 Chem Pert

Set type: genes differentially expressed after treatment with a drug or compound
Resource: https://clue.io/

Up-regulated or higher (71):
CTSB, DHCR7, ASS1, PNPLA3, FADS2, CD55, MTSS1, TM7SF2, LSS, TFPI2, TPP1, IGF2R, PRUNE2, SLC6A15, SLC67A1, SQSTM1, DHCR24, STXBP1, VWA5A, GDF15, TCFL5, SCD, NFKBIA, CDKN1A, PANK3,
HMGCS1, SLC2A6, SQLE, TBX3, DUSP1, LPIN1, CAPN3, BHLHE40, ADAMTS1, NEAT1, MMP1, CCDC92, NPC1, EBP, MSMO1, MME, MVP, STC1, LGR5, GAS6, FDPS, LDLR, MAFB, CTSK, PSAP,
RHOV, CYP51A1, INSIG1, NPEPL1, CBLB, TGFBR3, GPNMB, KCNJ2, HMGCR, IDI1, DUSP5, HLA-DPA1, AHNAK2, FADS1, HMOX1, SPINK4, FDFT1, PAIP1, GRB10, IFITM1, NPDC1

Down-regulated or lower (78):
KIF20A BIRC5 CA2 CREB1 H4C3 RRM2 GINS2 CDKN3 CCNF TF ANP32E LMNB1 DLGAP5 NUDT21 POLE2 SNRPB GJA1 FSTL1 DTL AURKA STMN1 S100A9 FGFR3 TRA2B SRSF3
BUB1B NUSAP1 GPM6A CCNA2 MYBL2 SHCBP1 NEDD9 TPM4 HSD17B11 JPT1 MKI67 MSMB SORL1 SFN CIAPIN1 CPE H2AX RHOBTB3 ZWINT PCLAF CDKN2C SPARCL1 LMO2 PCNA CENPU
COL5A1 DHRS3 NCAPG ALDH1A1 TMPO CDC42 CTNNAL1 COL5A2 TMSB15A PLOD2 RPS11 PRIM1 S100P TCP1 CSRP2 ELANE KRT18 LRRC17 ANXA3 RAB4A MYH10 LCN2 CCNB1 TOP2A CDK1
SPC25 COPS4 AKR1C3
